# Genes Changed In The Cortex Of zQ175 KI Mice Vs WT GSE123657

Organism: Mus musculus
Source: Enrichr library HDSigDB Mouse 2021
Set type: gene signatures collected for Huntington's disease research
Resource: https://www.hdinhd.org/

Genes (407):
Abhd1, Abhd2, Acox3, Acvr1c, Adam33, Adamts2, Adcyap1, Aff3, Akap13, Akr1a1, Aldh1a3, Aldoc, Aloxe3, Ammecr1, Ankrd63, Antxr1, Anxa5, Ap1s1, Apln, Apod, Aqr, Arhgap10, Arhgap4, Armcx6, Arpp19,
Arpp21, Arrb1, Arsb, Atad2, Atf6, Atf7ip, Atraid, Baalc, Babam2, Bach2, Bag3, Bcas3, Bdnf, Bean1, Bex1, C1ql3, C2cd5, Cabp7, Cacna2d3, Calhm5, Calm1, Camk2n1, Cap2, Cavin2, Cbx4,
Ccdc136, Cd4, Cdh20, Cdkn1a, Cep41, Chdh, Chst11, Cited2, Cnr1, Cntn6, Col20a1, Col4a3, Col8a1, Cpne5, Crh, Crmp1, Cry1, Csmd2, Ctsf, Cyb5r3, Cyp4x1, Dab1, Dclk1, Ddah1, Ddit4l,
Dgat2l6, Dgkb, Dgki, Diras2, Dlec1, Dlgap2, Dlx4, Dmkn, Dnah1, Dnah14, Dnai4, Dnase1l1, Dnhd1, Dpysl3, Drd2, Elmo2, Enpp6, Erfe, Erlin1, Ewsr1, Ext1, Extl2, Fads3, Fah, Fam107a,
Fam124a, Fam171a1, Fancd2, Farp1, Fat3, Fbxo21, Fbxw7, Fem1c, Fkbp1b, Flna, Flnc, Flot1, Flot2, Flrt2, Fmo1, Fndc3b, Fndc9, Frzb, Fstl4, Fut10, Gcnt4, Gemin7, Gfpt2, Gfra2, Glrx,
Glrx2, Glt8d2, Glul, Gmeb2, Gnal, Gng3, Gpd1, Gpr153, Gpr26, Gpr83, Gprin3, Grm3, Gsg1l, Gstm2, Hdac1, Hecw2, Herc6, Hey1, Hjv, Hsp90b1, Hspa1l, Htr1b, Htr2a, Htr4, Htr5a,
Htra1, Htt, Hunk, Ice1, Igsf9b, Il17d, Il33, Inf2, Inhba, Inpp4a, Itga3, Itga9, Itpr1, Jcad, Josd1, Kcnab1, Kcnip3, Kcnj10, Kcnk13, Kcnq4, Kcns2, Kdelr1, Kif17, Klhl2, Klhl20,
Klk6, Lamp5, Large1, Ldha, Lemd1, Lgals8, Lgi4, Lingo3, Lrrc32, Lrrc74b, Lrrk2, Macrod1, Maf1, Mageh1, Malat1, Manba, Map2k5, Map6d1, Mapk4, Marcks, Mas1, Masp1, Mchr1, Mdga1, Med12,
Megf11, Met, Mettl16, Mgst3, Mkx, Mov10, Mturn, Myh7, Mylk3, Myo5c, Mypn, Nasp, Nav3, Nbl1, Ndrg2, Nebl, Nell1, Neurod1, Nipal3, Nlk, Nol4, Nop14, Npas2, Npas4, Npr2,
Nptx2, Nptxr, Nr3c2, Nrcam, Nrn1, Nrxn3, Ntn4, Ntrk2, Ntrk3, Nudcd3, Nwd2, Olfm1, Oprd1, Otof, Palld, Palm3, Pcdh11x, Pcdhb19, Pcyt1b, Pde7b, Pdyn, Pdzd2, Peg10, Penk, Pex5l,
Pfkp, Phf1, Pim1, Pitpnc1, Plat, Plb1, Plk5, Plxna2, Pmepa1, Pofut1, Polr2a, Pou3f2, Ppm1h, Ppp1r16b, Ppp1r1b, Ppp4r4, Prdm8, Prkca, Prob1, Prr14, Psme1, Pter, Ptgfrn, Ptgs2, Ptpn21,
Ptpn5, Ptprt, Pwwp2b, R3hdm1, Rab11fip1, Rab33a, Rab3ip, Rab4a, Rasd1, Rasd2, Rasgef1b, Rasl11b, Rbm3, Rbpj, Rell1, Rexo5, Rfc5, Rflnb, Rgl1, Rgma, Rgs2, Rgs20, Rgs4, Rgs8, Rgs9,
Rheb, Rimbp2, Rnasel, Rnf144a, Rph3a, Rprm, Rras2, Rspo3, Rufy1, Ryr1, S1pr3, Sav1, Sbno1, Scg2, Scg5, Scn4b, Scube1, Sdhaf3, Sec14l1, Sema4a, Sema5b, Sertm1, Sh3bgrl2, Sh3rf2, Siae,
Sipa1l1, Slc16a6, Slc1a2, Slc23a3, Slc35d3, Slc38a5, Slc39a10, Slc41a3, Slc45a3, Slc4a11, Slc4a4, Slc6a15, Slc7a4, Slc9a5, Smarcc1, Snn, Snx32, Sorcs3, Sorl1, Sp140, Sstr1, St8sia3, Stard8, Stk10, Stmn2,
Stn1, Strip2, Sun1, Susd5, Sv2c, Sycp2, Syne1, Syngr3, Syt7, Tafa1, Taok3, Tbc1d8, Tbce, Tceal3, Tchh, Tef, Tenm4, Tesc, Tex2, Tfr2, Tgfb1i1, Tgfbr3, Tmc3, Tmc4, Tmem40,
Tmem43, Tmem91, Tnnc1, Tnpo1, Tomm34, Tpm2, Tpt1, Trank1, Trim2, Trim7, Trnau1ap, Trpc6, Trpv2, Tsnax, Tspan2, Tspyl5, Ttc4, Tuba1a, Tubb2b, Tyro3, Ubxn2b, Uggt1, Unc13b, Usp2, Usp43,
Vgll4, Vhl, Vip, Vti1b, Vwa3a, Xylt1, Zfp57

Study: GSE123657
